Gene set: CPC006 EFO27 6H-BRD-K52075040-44.4
Species: Homo sapiens
Database: Enrichr library LINCS L1000 Chem Pert
Set type: genes differentially expressed after treatment with a drug or compound
Resource: https://clue.io/

Up-regulated or higher (74):
ADH5 ZNF586 EP300 KDM3A ADRA1A CASKIN2 ACOX1 ZZEF1 POLR1HASP NPHS1 CCDC59 ELAC2 ANKRD12 MELK PTK2B PHGDH AKAP8L MPZL1 ZNF93 CORO1A ZRSR2 CACYBP USP6NL DICER1 HDAC6
KCNA2 ADCY2 HSP90B1 KIF5C HIGD1B SYNGR3 DYRK2 OLFML2B IGHM CLN8 C11orf71 CALU NUDT7 BAP1 NOX4 ZNF839 PRCP ZSCAN12 CAPZA2 ZP2 NREP ZPBP HAVCR1 DTNA BLVRA
CD40 BSPRY APOOL ZNHIT1 HNF4A HNRNPF EDEM1 UBE2C DNAI2 ZNF84 CEP97 ZNHIT3 UBE3B CD81 ZNRF4 HSPH1 C5 HLF ZNF783 ALDH3A2 CLN3 CLOCK CA4 CCL25

Down-regulated or lower (66):
ABCC8 ABCE1 ACSL5 AGO2 AHCYL2 AJAP1 AKR1C3 APAF1 APOC4 AQP1 ARHGDIB ARHGEF4 ARHGEF40 ARID5B ASB1 ASGR2 ATP6V0C ATP6V1C1 ATP9A BCKDHB BZW1 CACNA1I CADM4 CD47 CD55
CDC14B CERS4 CLDN7 COMT COPS8 COPZ1 CYP1A2 DAXX DNAJB1 DNAJC12 DNPH1 DPY19L2P2 EHBP1 ENPP1 ETF1 EVC FAM120A GNAI3 GPRASP3 HESX1 HLA-DRA HLA-DRB6 ID4 IKBKB ITCH
KAT8 KCND3 KCNK5 KNOP1 KYAT3 LHCGR LINC00574 OXCT1 PAX8 PRPF18 PSME2 RBM6 RLBP1 STAT5B TMEM230 TMEM267
